# CPC005 VCAP 24H-maprotiline hydrochloride-10.0

Organism: Homo sapiens
Source: Enrichr library LINCS L1000 Chem Pert
Set type: genes differentially expressed after treatment with a drug or compound
Resource: https://clue.io/

Up-regulated or higher (10):
AKR1C1, ALOX5AP, APOE, ARHGEF2, CACYBP, DSG2, HACD3, HEMK1, NOTCH1, PARP2

Down-regulated or lower (11):
- BCAR3 (BCAR3 adaptor protein, NSP family member)
- CALU (calumenin)
- DSP (desmoplakin)
- ELK4 (ETS transcription factor ELK4)
- L1CAM (L1 cell adhesion molecule)
- NOX4 (NADPH oxidase 4)
- NR4A2 (nuclear receptor subfamily 4 group A member 2)
- PYY (peptide YY)
- TRAM2 (translocation associated membrane protein 2)
- ZNF83 (zinc finger protein 83)
- ZNF862 (zinc finger protein 862)
